# RP11-221N13.3-ASO_G0256268_AD_07-DEGs

Organism: Homo sapiens
Source: Enrichr library FANTOM6 lncRNA KD DEGs
Set type: genes differentially expressed after knockdown, knockout, mutation or overexpression of the named gene
Resource: https://fantom.gsc.riken.jp/6/

Up-regulated or higher (154):
GCC2-AS1, SNORD20, KISS1, PDZRN3, NDRG1, SPATA18, ZNF462, GGT1, VPS33B, TRIM22, APOBEC3C, SOD2, HSPA2, PARP10, SLC15A3, ARHGEF3, SLC66A3, CYFIP2, RPL35P1, DNAAF19, METRNL, FGD4, SUGCT, FAM187A, PINK1-AS,
GBP2, SCIRT, DBNDD1, DENND2D, NTN4, GDPD5, SLC7A8, CCN4, BDKRB2, IGBP1, RASSF2, MTCO3P12, CCN3, FGF11, RPL12P8, BMP4, EEPD1, LBH, ISLR, FAS, LOC101927476, SHISAL1, OLFML2A, STAP2, RIPK3,
FRY, KRT7, OCIAD2, MIR4769, PTGES, MIR1282, RN7SL546P, TMEM102, SESN1, RAB29, ATOH8, HSD3B7, RAB27B, CAVIN2, ZNF793, GALNT5, PLCD3, NYNRIN, APOBEC3G, LACC1, AP1G2, TRMT10B, PTGIS, CHRNB1, PDPN,
CCNG1, SPHKAP, PAPPA, PRELP, NEDD9, DNAI3, PHLDA3, RPL7AP6, C1R, GRP, MMP3, SCARNA12, EPSTI1, GPER1, PIP4K2C, IL32, GAS6-DT, SPOPL, ZMAT3, IFIH1, MTRNR2L12, ANXA3, LOC107984948, SNORD18B, CDA,
MIR1229, RNU1-18P, PRR5, HSPA4L, ANK1, IGFBP5, RN7SK, MX2, LOC124900469, GPRC5B, USF3, RTP4, PIK3IP1, SCARNA7, TPD52, SNORD58B, FHOD3, ARMCX5, PSTPIP2, TACSTD2, HERC6, SECTM1, CD40, IFIT1, MROH1,
MTND1P23, EPS8L2, FAM117A, RIGI, MAP2K6, PLPP3, TRPM4, ACTC1, FAXDC2, TCEA3, PPFIBP2, AHNAK2, TRIM21, FUCA1, LRRN3, CCL2, LTA4H, OAS2, DMKN, RNF141, TEX29, THUMPD2, APOL1, TMEM171, FAM43A,
AP1S3, CPLANE2, MAMDC2, CDKN1A

Down-regulated or lower (179):
ABR, ACTN1, ADAM10, AFG3L1P, AKT3, AKTIP, ALDH1A3, ANAPC10, ARHGEF39, ARRB2, ASXL1, ATAT1, ATE1OSP, ATG13, ATL3, ATOX1, ATXN10, BACE2, BARD1, BCAP31, C21orf58, C9orf40, CAMSAP1, CARNMT1, CCDC134,
CCNE2, CCNF, CD99L2, CDCA7, CDH11, CDH2, CDT1, CHAC2, CHRM2, CLN6, CLPTM1L, CNIH1, CORO2B, CSRNP1, DANCR, DHX36, DIAPH1, DLG5, DMWD, DNM1, DOCK10, EEFSEC, EIF1AX, EVI5L, F2R,
F2RL2, FBXO21, FBXO43, FIBP, FILIP1, FMN2, FMNL2, FOXM1, GAS6, GET4, GLCCI1, GOLIM4, H1-1, H1-10, H2AC25, H2BC12, H2BC13, H2BC21, H2BC26, H3C12, HIPK2, HPRT1, IMMP2L, INPP4B, INPP5A,
INTS9, IQGAP3, IST1, KIAA0753, KIRREL3, KLF12, KRTAP2-3, LINC02202, LMO7-AS1, LPP, LYRM9, MAN2A1, MANCR, MAP4K4, MBOAT2, MED28, MEMO1, MIR4449, MND1, MRPS26, MTMR2, MTMR3, MYPN, NCAM1, NEURL1B,
NIPA2, NME7, PCNX3, PDE1C, PDZD8, PEAR1, PLAU, POLA1, PRKD1, PRPF3, PSEN1, PTDSS2, PTGS1, PTGS2, PTPRD, PTPRG-AS1, PYGO1, QTRT2, RECQL4, REPS1, RFC4, RGS2, RGS4, RIN1, RIN3,
ROR2, RPL22L1, RPS12, RRM2, RXRA, SAMD14, SAPCD2, SCAF11, SCUBE3, SECISBP2L, SFXN5, SH3D19, SHCBP1, SIAH1, SLC19A1, SLC25A16, SLC35B4, SLC4A7, SMS, SNORA26, SNX30, SPATS2L, SPRY4-AS1, STMN3, STX8,
SUCLG2, SUN2, SUV39H2, SYNE1, TBC1D5, TCF7L1, TEDC2, TENT4A, TEP1, TEX30, TGDS, TIMM10B, TMEM201, TONSL, TRDMT1, TTC19, TTLL7, TUBA4A, UBE4B, UBN1, UBQLN1, UBTD1, VEGFC, VOPP1, VPS36,
WDR90, ZFAND3, ZFP36L2, ZNF236-DT
